Gene list: 7d DSF
Species: Rattus norvegicus
Database: Enrichr library TG GATES 2020
Set type: genes differentially expressed in rat or human cells and tissues after a compound
Resource: https://toxico.nibiohn.go.jp/english/

Genes (618):
Abhd14a, Acacb, Dap, Acbd5, Acmsd, Acsf2, Adamts9, Adarb1, Adh4, AK3L2-PS, Akr1b15, Akr1c1, Akr7a3, Alas1, Aldh1a1, Aldh1a7, ALDR5, Ammecr1l, Amt, Anapc2, Anpep, Anxa7, Apoa4, Apobec1, Apol7a,
Apol9a, Aqp11, Arhgap11a, Arhgap24, Arhgef26, Armc9, Arpp19, Arrdc3, Aspm, Atg14, Atp2b2, Atp6v1a, Aurka, Aurkb, Aven, Avl9, Avpi1, Bckdk, Bcl3, Bcl6, Bcor, Bmp4, Bmpr2, Bmyc, Borcs8,
Bub1, Bub1b, C5l1, C8h15orf61, Ca3, Ca5a, Camlg, Casp3, Casp6, Ccdc28a, Ccdc80, Ccn2, Ccna2, Ccnb1, Ccnb2, Ccnd1, Ccndbp1, Ccne2, Ccnl2, Cd276, Cdadc1, Cdc20, Cdc42ep3, Cdc42ep4, Cdca3,
Cdkl5, Cdkn3, Cdpf1, Cdv3, Cenpk, Cenpv, Cenpw, Cep95, Chdh, Chic1, Chka, Cish, Clec2d2l2, Cmya5, Cnppd1, Col1a1, Col1a2, Col3a1, Commd6, Comtd1, Cpped1, Cpt1a, Cry1, Cryl1, Csrp1,
Ctdspl, Cyfip2, Cyp1a1, Cyp1a2, Cyp26a1, Cyp2c22, Cyp2j3, Cyp2u1, Cyp3a23-3a1, Cyp4a1, Cyp8b1, Cystm1, Dab2, Dag1, Dapk1, Dcaf10, Ddit3, Ddit4, Decr1, Dedd2, Depdc1, Dguok, Dhdds, Dhx36, Dido1,
Dio1, Dlg5, Dlgap1, Dlgap5, Dmac2l, Dnajb12, Dnmt3a, Dpy19l4, Dscc1, DSG1A, Dusp1, Dusp6, Dusp7, Dut, Dyrk2, Ect2, Edc3, Edem1, Ednra, Eepd1, Efna1, Efna5, Lbp, Eif2ak3, Eif4b,
Epcam, Epha2, Epha3, Ephx1, Erbb3, Ermp1, Esco2, Ethe1, Eva1a, Exph5, Extl1, Ezh1, Fabp5, Fam120c, Farp2, Fbxl6, Fez2, Fgf21, Fggy, Fhit, Fitm2, Fkbp11, Flcn, Fn3k, Gabarapl1,
Gabbr1, Gadd45a, Gadd45g, Galnt11, Galt, Gas5, Gatb, Gde1, Ggact, Ggct, Gjb2, Glcci1, Gls2, Glyat, Glyatl2, GM20498, GM4961, Gnb1, Gnl3, Gpcpd1, Gpr107, Gpr146, Gprc5c, Gramd2b, Grem2,
Grtp1, Gsdmd, Gse1, Gskip, Gsr, Gsta3, Gstm4, Gstp1, Gstp3, Gstt1, Gstt3, H1f0, H2ax, H2az1, H2bc21, H4cl1, Haus4, Hbs1l, Hddc3, Hdgf, Heg1, Herc3, Herpud1, Hexim1, Hibch,
Hinfp, Hivep1, Hmg20a, Hmgn3, Hmmr, Hmox1, Hnf4a, Hnrnpa2b1, Hnrnpa3, Hnrnpu, Hoga1, Homer1, Hspb1, Hyal3, Hycc2, Hyls1, Id2, Id3, Idnk, Ier2, Ier3, Ier5, Ifrd1, Ift140, Igf2bp3,
Igfals, Igfbp1, Igfbp2, Igfbp3, Ikbip, Il1a, Il1rn, Il33, Il36b, Il6r, Inhba, Inhbe, Ip6k2, Ipo4, Irf1, Irf6, Irx1, Itga6, Jade1, Jup, Kansl1, Kcnk5, Khnyn, Kiaa0232, Kif11,
Kif13a, Kif20a, Kif20b, Kif22, Kifc1, Klf13, Klf15, Klf3, Klf9, Klhl24, Knstrn, Ktn1, Kxd1, Lama3, Lamb1, Lap3, Cdk1, Lect2, Lgsn, Lin7a, LOC100909739, LOC100911506, LOC100911627, LOC100912167, LOC100912606,
LOC102546432, LOC102547700, LOC102549726, LOC102550606, LOC102552369, LOC102553917, LOC102554026, LOC102555400, LOC134484068, Lox, Lpgat1, Lpin1, Lpin2, Lrat, Lrp11, Lrp3, Lrrfip1, Lsm10, Lsp1, Lurap1l, Lynx1, Lyz2, Macrod1, Mafb, Maged1,
Map7, Masp2, Mcm6, Mdfic, Me1, Melk, Meox2, Metap1d, Mettl15, Mfhas1, Mgam, Mgll, Mgst2, Mical2, Micu3, Mki67, Mknk2, Mmp14, Mpg, Mrpl24, Mrpl38, Mrps18b, Mrto4, E2f2, Mt2,
Mtfmt, Mtrf1l, Myc, Mysm1, Naa40, Nat8, Nat8f4, Ncaph, Nceh1, Nectin2, Nectin3, Nedd9, Nemf, Neu2, Nfkbia, Nfkbiz, Nid2, Nlk, Nmral1, Nol3, Nol8, Nop16, Nr1d2, Nr1i3, Nr2f2,
Nrep, Nudt6, Nuf2, Nup98, Nupr1, Nusap1, Odf2l, Oplah, Osbpl3, Oser1, Otub2, P2ry1, P4ha1, Pabpc4, Pafah1b3, Pak1ip1, Palm2akap2, Paox, Paqr9, Pbk, Pclaf, Pcmtd2, Pdcd4, Pdcl3, Pde4b,
Pdgfrb, Pdk4, Pdlim1, Pdp2, Pdzph1, Peli2, Pelo, Per2, Pex11a, Phlda3, Pik3r1, Pim3, Pklr, Pkp4, Pla2g12a, Plin2, Plin3, Plk1, Plk2, Pmm1, Pmp22, Pmvk, Pnn, Ppp1r10, Ppp1r14a,
Ppp1r3b, Prc1, Prcp, Prickle1, Prkag2, Prmt2ip, Proser2, Prox1, Prpf39, Prr12, Prrc1, Prtg, Psmb8, Pter, Ptgis, Ptgr1, Ptgr3, Pts, Pttg1, Pusl1, R3hdm2, Rab30, Rabgap1, Racgap1, Rad23a,
Rad23b, Raph1, Rasd1, Rasgef1b, Rb1, Rbl1, Rbm48, Rbp7, Rchy1, Rdm1, Rdx, Reep6, Rex1bd, Rgs16, Rgs5, Rhob, Ripk4, Rnd3, Rnls, Rnpc3, Rogdi, Rora, Rps24, Rpusd4, Rrm1,
RT1-Da, RT1-Db1, Rt1-ec2, Rtn4rl2, Rtp4, Sack1d, Scd, Scpep1, Senp7, Sephs2, Serpine2, Sertad2, Sesn1, Setd4, Sgk1, Sh2d4a, Sh3bp5, Shank2, Shb, Shcbp1, Ska1, Skil, Slc13a3, Slc13a4, Slc16a1,
Slc16a10, Slc16a6, Slc17a1, Slc17a3, Slc18a1, Slc1a2, Slc22a1, Slc22a23, Slc22a25, Slc22a4, Slc22a8, Slc25a10, Slc25a21, Slc25a25, Slc34a2, Slc35c2, Slc35f6, Slc38a7, Slc39a11, Slc39a4, Slc46a3, Slc6a6, Slco1a6, Slco2a1, Slpi,
Snx16, Sorl1, Sox4, Spa17, Spag5, Spc24, Spc25, Spice1, Spin2b, Spns1, Spry1, Srek1, Ssx2ip, Stac3, Stambpl1, Stard13, Stat6, Steap3, Stn1, Stradb, Styxl1, Sugct, Sult1c2a, Sult1c3, Tbc1d17,
Tbc1d9, Tcea3, Tcf19, Tcirg1, Tdp2, Tfrc, Thop1, Timm10b, Timm21, Tiparp, Tle1, Tmbim7, Tmco6, Tmem37, Tmem39a, Tom1l2, Top2a, Topbp1, Tor3a, Tp53inp1, Tp53rka, Tra2a, Trib1, Trib3, Trim2,
Trmt10b, Tsc22d1, Tsc22d3, Tsfm, Tspyl4, Ttk, Tubb5, Tubb6, Ube2c, Ugdh, Ugp2, Ugt2a1, Ugt2b1, Ugt2b34l1, Usp2, Vbp1, Vrk3, Washc1, Washc3, Wasl, Wdfy1, Wdr91, Wipi1, Wsb1, Xiap,
Yipf3, Zbtb21, Zdhhc2, Zeb2, Zfhx3, Zfp212, Zfp354a, Zfp496, Zfp518b, Zfp592, Zfp639, Zfp869, Zfyve1, Zkscan1, ZNF436, Znrf3, Zscan12, Zscan5b
